Organism: Homo sapiens
Source: Enrichr library HDSigDB Human 2021
Set type: gene signatures collected for Huntington's disease research
Resource: https://www.hdinhd.org/

Genes (15):
ANKDD1A, SPINT1, TMEM269, KRT19, OR2L2, SLC16A3, ALPL, ENTPD2, NRTN, MVK, OR2L3, OR2L8, CHCHD3, OR2L5, NTSR1

Gene list: Down-regulated Genes In DCLK3<WT> Vs DCLK3<K543M> Overexpressing Neurons GSE104091
Study: GSE104091
